# MAST2

Organism: Homo sapiens
Source: Harmonizome dataset CM4AI KOLF21J CRISPRi Gene Perturbation Atlas
Set type: gene perturbation
Association: gene-gene perturbation associations by differential expression of gene A following perturbation of gene B
Measurement: gene expression by RNA-seq

microtubule associated serine/threonine kinase 2.  (NCBI Entrez Gene Database, 23139)

Increased expression (336):
TNFSF18, C1QL3, KHDC3L, FABP12, F2, C1QTNF7, MAGED4, A2ML1, SHE, S100A2, RASAL3, SLC12A3, KRT78, LRRC10B, C1orf146, BDKRB2, CLEC3B, AGT, GOLGA6L4, RFPL2, LRIT3, UBE2U, ADAMTSL5, TPTE, PTGER2,
PCDH8, PRRT4, B3GNT8, TMEM179, TRIM77, IL23A, LRRC73, FAM81B, ACE2, WDR93, ABRA, PITX1, VPREB3, DLK2, MS4A12, ASCL5, CCDC87, LRRC71, S100G, CAPS, PLB1, TMC2, PRR22, TDO2, LOC102724877,
GTSF1, MTMR11, C6, PABPC1L2A, DDX53, SYT15, TUBB1, LOC390937, SRMS, TLE6, MYO7B, CLEC12A, TUBA3E, DNAJC5G, VWA5B2, ROBO4, LGALS7B, IZUMO3, IGFL4, BTN1A1, ZACN, CD5, OR2A5, FPR2, GUCA1B,
KLHL35, COX7A1, ACOT1, CAPN14, KLHL33, XPNPEP2, IFIT2, UPK3B, MAP1LC3C, OR51A7, SLC16A11, RASSF10, AFM, SLC25A41, OSR2, TMEM100, GJB1, UCP1, OR2J3, PAX6, LILRB3, FOLR2, SPOCD1, RIMBP2, ECEL1,
CX3CL1, TMEM176A, PRELP, DNASE1L2, ZBTB16, GLUD2, PRSS41, SUV39H1, ERVFRD-1, TNFRSF19, POLR2J2, KRT23, FNDC7, LPA, IQCN, VWA7, ISL2, IL1A, EGR2, MDGA1, TBX1, SPEF1, ABCB1, MESP1, H4C12,
ANKRD53, SCNN1D, C2CD4D, FIBIN, RNASE11, CAMK2B, TBC1D10C, LY6L, SERTM2, SMIM35, TDRD10, F2RL3, TREH, CBX8, H3C14, GABRR1, LRRC3, SMIM45, ZNF593OS, FAIM2, GPR150, ADAMTSL4-AS2, SPMIP11, ABI3, GAS2L2,
CNR2, CIMIP2B, LRRN4, CLEC18B, EVI2A, GCNT3, NMBR, LRRC8C-DT, MAGED4B, SPMIP3, PRSS38, NT5C1B, TMEM31, INSM1, TRAIP, CISH, LHX2, BCL2L15, KIF1C-AS1, TMPPE, ITGA8, UBE2L5, MYOZ2, OR14A16, GLT6D1,
CEACAM8, FOXN4, VN1R1, MYH6, EPO, POU3F2, NUTM2B, LPAR5, PRR15L, PRAM1, SLC2A2, SULT1C3, GATA1, GPRC5A, IFITM10, TBX10, LPO, SLX1B, OTOGL, NNMT, BIN2, KCNH3, TSPAN1, CD80, FAM120C,
PNLIPRP1, DNAI7, CCDC152, TBXT, VILL, EDN1, CCDC187, RAD51AP2, DQX1, C11orf91, CLRN2, CABCOCO1, SQOR, PHOSPHO1, MFSD6L, ALX4, DMTN, CD300LF, ANKRD62, RAX2, OTOF, H2BC1, CYBB, SERPIND1, TPM4,
NFATC1, TCP11L2, KCND3, KIF20B, GRIK2, RPL26L1, ISOC1, RETSAT, JDP2, GNL3L, PRKDC, SLC16A5, MTERF1, CANX, PPP1R26, BBOX1, ECHDC3, UBE3B, VWA5A, ZNF285, RUNDC3B, FCRLB, RHOH, POMK, ZNF70,
CCDC83, PPP1R7, FNIP1, NUB1, PCDHA3, NSMAF, RORB, ZFP57, LYRM9, FBXO5, PSEN2, EMC3, RAE1, ZNRD2, KRAS, RPL6, TNKS, CEP57, GSK3A, AGFG2, ATXN7L1, ZNF561, MSANTD3, FST, PHF12,
CRYM, LRRC4, ZNF460, IRF2BPL, NFE2L1, WEE1, BTBD1, ZFP62, TBC1D22B, NOS3, C22orf15, C6orf118, FSTL3, HAPLN1, STAB2, DOK7, TICAM2, RAG1, CFAP43, ZNF233, DNAH1, HMOX2, PTK2B, DHX38, MGAT2,
SH3RF2, DEPDC5, ARL6IP1, MYO5A, FAM204A, PPM1L, DIP2A, NPY, WDR44, ZNF639, AIRIM, PGGHG, ZDBF2, CLASP2, PRRG1, ZNF660-ZNF197, PBXIP1, RBBP8, CD24, ABCG1, SNRPF, LATS1, ZNF415, TIMP1, FLT3,
ZFP2, OAZ2, RRM2B, HIBCH, B3GNT7, NDUFA8, GRM7, RTL8B, ANKRD44, CTNNA1, USP14

Decreased expression (141):
- PIERCE2 (piercer of microtubule wall 2)
- ADH6 (alcohol dehydrogenase 6 (class V))
- ATG4A (autophagy related 4A cysteine peptidase)
- KISS1R (KISS1 receptor)
- PODNL1 (podocan like 1)
- PLA2G10 (phospholipase A2 group X)
- HIGD1A (HIG1 hypoxia inducible domain family member 1A)
- ACADL (acyl-CoA dehydrogenase long chain)
- SMIM10L2B (small integral membrane protein 10 like 2B)
- KIF19 (kinesin family member 19)
- KCNK15 (potassium two pore domain channel subfamily K member 15)
- CYP3A43 (cytochrome P450 family 3 subfamily A member 43)
- MMP3 (matrix metallopeptidase 3)
- NGFR (nerve growth factor receptor)
- BANK1 (B cell scaffold protein with ankyrin repeats 1)
- CPO (carboxypeptidase O)
- CMTR1 (cap methyltransferase 1)
- CA4 (carbonic anhydrase 4)
- HEY1 (hes related family bHLH transcription factor with YRPW motif 1)
- GLIPR1L2 (GLIPR1 like 2)
- MYOT (myotilin)
- C1QL2 (complement C1q like 2)
- SLC22A25 (solute carrier family 22 member 25)
- FAM124A (family with sequence similarity 124 member A)
- GGT7 (gamma-glutamyltransferase 7)
- C1orf202 (chromosome 1 open reading frame 202)
- ACTG2 (actin gamma 2, smooth muscle)
- MICALL2 (MICAL like 2)
- LRRC55 (leucine rich repeat containing 55)
- NINJ2 (ninjurin 2)
- ASB16 (ankyrin repeat and SOCS box containing 16)
- MID2 (midline 2)
- TRPV2 (transient receptor potential cation channel subfamily V member 2)
- EBF2 (EBF transcription factor 2)
- CLRN1 (clarin 1)
- CDH15 (cadherin 15)
- NPHS1 (NPHS1 adhesion molecule, nephrin)
- FAM209A (family with sequence similarity 209 member A)
- MUC16 (mucin 16, cell surface associated)
- GFY (golgi associated olfactory signaling regulator)
- SPRYD3 (SPRY domain containing 3)
- ZNF844 (zinc finger protein 844)
- NAT2 (N-acetyltransferase 2)
- GSDMA (gasdermin A)
- SLA (Src like adaptor)
- KIDINS220 (kinase D interacting substrate 220)
- CDH17 (cadherin 17)
- TPTE2 (transmembrane phosphoinositide 3-phosphatase and tensin homolog 2)
- TPST1 (tyrosylprotein sulfotransferase 1)
- TTC6 (tetratricopeptide repeat domain 6)
- PHF5A (PHD finger protein 5A)
- MAST2 (microtubule associated serine/threonine kinase 2)
- TFRC (transferrin receptor)
- COL1A2 (collagen type I alpha 2 chain)
- ZNF423 (zinc finger protein 423)
- DNAJC30 (DnaJ heat shock protein family (Hsp40) member C30)
- CPNE4 (copine 4)
- WWC2 (WW and C2 domain containing 2)
- SNX3 (sorting nexin 3)
- CCDC7 (coiled-coil domain containing 7)
- ARSD (arylsulfatase D)
- OTUB2 (OTU deubiquitinase, ubiquitin aldehyde binding 2)
- FOSL1 (FOS like 1, AP-1 transcription factor subunit)
- CIAPIN1 (cytokine induced apoptosis inhibitor 1)
- PRADC1 (protease associated domain containing 1)
- HOMER3 (homer scaffold protein 3)
- PTPRD (protein tyrosine phosphatase receptor type D)
- ADGRB1 (adhesion G protein-coupled receptor B1)
- NUTM2E (NUT family member 2E)
- EID2B (EP300 interacting inhibitor of differentiation 2B)
- PPP2R1A (protein phosphatase 2 scaffold subunit Aalpha)
- MRPL55 (mitochondrial ribosomal protein L55)
- MYOF (myoferlin)
- MAFK (MAF bZIP transcription factor K)
- INTS6 (integrator complex subunit 6)
- LIPG (lipase G, endothelial type)
- PHEX (phosphate regulating endopeptidase X-linked)
- TMED2 (transmembrane p24 trafficking protein 2)
- PTK7 (protein tyrosine kinase 7 (inactive))
- SLC25A3 (solute carrier family 25 member 3)
- RIT2 (Ras like without CAAX 2)
- BLMH (bleomycin hydrolase)
- SERTAD3 (SERTA domain containing 3)
- ZMYM5 (zinc finger MYM-type containing 5)
- PLEKHO2 (pleckstrin homology domain containing O2)
- ABHD8 (abhydrolase domain containing 8)
- ZRANB3 (zinc finger RANBP2-type containing 3)
- SRSF6 (serine and arginine rich splicing factor 6)
- GLB1L3 (galactosidase beta 1 like 3)
- RAB4A (RAB4A, member RAS oncogene family)
- TLCD4 (TLC domain containing 4)
- DMXL1 (Dmx like 1)
- PELI1 (pellino E3 ubiquitin protein ligase 1)
- CPSF1 (cleavage and polyadenylation specific factor 1)
- KANK4 (KN motif and ankyrin repeat domains 4)
- ZNF174 (zinc finger protein 174)
- CR2 (complement C3d receptor 2)
- ADAMTS15 (ADAM metallopeptidase with thrombospondin type 1 motif 15)
- OXSM (3-oxoacyl-ACP synthase, mitochondrial)
- MDK (midkine)
- ZNF585A (zinc finger protein 585A)
- PINLYP (phospholipase A2 inhibitor and LY6/PLAUR domain containing)
- ASTN2 (astrotactin 2)
- ZSCAN12 (zinc finger and SCAN domain containing 12)
- COLQ (collagen like tail subunit of asymmetric acetylcholinesterase)
- FCF1 (FCF1 rRNA-processing protein)
- TCEAL8 (transcription elongation factor A like 8)
- CENPV (centromere protein V)
- MAP3K21 (mitogen-activated protein kinase kinase kinase 21)
- ZNF225 (zinc finger protein 225)
- ZNF608 (zinc finger protein 608)
- CDCA2 (cell division cycle associated 2)
- KAT2A (lysine acetyltransferase 2A)
- TIGD2 (tigger transposable element derived 2)
- ETF1 (eukaryotic translation termination factor 1)
- ACHE (acetylcholinesterase (Yt blood group))
- MXRA5 (matrix remodeling associated 5)
- FUCA1 (alpha-L-fucosidase 1)
- FTCD (formimidoyltransferase cyclodeaminase)
- FUT2 (fucosyltransferase 2 (H blood group))
- VIL1 (villin 1)
- EPHA7 (EPH receptor A7)
- CDH4 (cadherin 4)
- LIN54 (lin-54 DREAM MuvB core complex component)
- YPEL3 (yippee like 3)
- TACO1 (translational activator of cytochrome c oxidase I)
- LLPH (LLP homolog, long-term synaptic facilitation factor)
- SERPINB9 (serpin family B member 9)
- COPE (coat protein complex I subunit epsilon)
- AMPD3 (adenosine monophosphate deaminase 3)
- PSMD1 (proteasome 26S subunit, non-ATPase 1)
- SCN9A (sodium voltage-gated channel alpha subunit 9)
- CACNB3 (calcium voltage-gated channel auxiliary subunit beta 3)
- TCEAL4 (transcription elongation factor A like 4)
- EFR3B (EFR3 homolog B)
- DNAAF11 (dynein axonemal assembly factor 11)
- TRRAP (transformation/transcription domain associated protein)
- PTMA (prothymosin alpha)
- DTWD2 (DTW motif tRNA-uridine aminocarboxypropyltransferase 2)
- ZNF772 (zinc finger protein 772)
- ABHD12B (abhydrolase domain containing 12B)
